Parotid Gland Libraries Submandibular GSE102788 1
Mus musculus, Enrichr library RNAseq Automatic GEO Signatures Mouse

Study: GSE102788
Set type: genes differentially expressed between conditions of a GEO RNA-seq study

Up-regulated or higher (250):
AC152063.15 Actg1 Adamts14 Adamts15 Adamts7 Adgra2 Adnp Ahcyl Alcam Alyref Ammecr1 Arhgap33 Arhgef17 Arhgef39 Arvcf Aspm Atp5if1 Aurka Bex3 Birc5 Btbd2 Bub1b Calm3 Capn6 Cbarp
Ccna2 Ccnb1 Ccnf Cdc20 Cdc25c Cdc6 Cdca2 Cdca3 Cdca8 Cdk1 Cdk2 Cdr2l Cenpa Cenpf Chaf1a Chaf1b Chtf18 Ckap2 Cks1b Cks2 Col11a1 Col16a1 Col9a2 Col9a3 Coro1c
Crlf1 Ctc1 Ctnnbip1 Cwc22 Cwc22rt1 Cwc22rt2 Cwc22rt4 Cwc22rt5 Cwc22rt6 Cwc22rt7 Dcakd Ddah2 Ddx39a Dhcr24 Dlk1 Dpysl2 Dtl Dut Dynlt1f Eme1 Ephb3 Ephb4 Erh Faap100 Fads2
Fau Fblim1 Fbn2 Fignl1 Fras1 Gipc1 Gm10401 Gm10709 GM13225 Gm13835 Gm13841 Gm15428 Gm15772 Gm21596 Gm3375 Gm4617 Gm5148 Gm5855 Gm6361 Gm6594 Gm6916 Gm7125 Gm7862 Gm7984 Gm8186
Gm8210 Gm8730 Golm1 Golm2 Gpc6 Gpsm2 Gtse1 H1f10 H2ac1 H2ax H2az1 H2az2 Hdac1-ps Hif3a Hirip3 Hmgb2 Hmgcr Hmgn1 Hmgn2 Hnrnpa0 Hspe1-ps6 Igf2 IL1F9 Incenp Jpt1
Kdm5b Kif11 Kif20a Kif22 Kif23 Kif2c Kif4 Knstrn Kpna2rt Lig1 Llgl1 Lmnb1 Mad2l1 Maged2 Mark1 Mastl Mcm10 Mcm2 Mcm3 Mcm4 Mcm5 Mcm6 Mcm7 Mest Nab2
Ncapg Ncaph Npm3 Nrep Nsl1 Nuf2 Nusap1 Obsl1 Oip5 Orc1 Pafah1b3 Pcgf2 Pcna-ps2 Pimreg Plk1 Plk4 Plscr3 Plxna3 Pole Rpa2 Ppil1 Prc1 Prim1 Psrc1 Ptn
Ptov1 Ptprs Rad51ap1 Raly Ran Rfc2 Rfc3 Rfc4 Rnps1-ps RP23-179K7.3 Rpl11 Rpl27 Rpl28 Rpl3-ps1 Rpl34-ps1 Rps3a3 Rrm1 Rtl1 Sae1 Samd14 Scarf2 Scrt1 Selenoh Sema3f Septin11
Sf3a1 Sgo1 Shcbp1 Sirt6 Smc2 Snrpa Snrpg Sox4 Spag5 Spc24 Spdl1 Spry1 Sqle Stmn1 Tacc3 Tcf7l1 Tdg-ps Tead2 Tenm3 Tlcd3a Tmed2b Tmem132a Tmem164 Tmem255a Tmem54
Tmem59l Top2a Tpbg Tpx2 Traip Tril Tsen34 Ttk Ttll12 Ttyh3 Tuba1b Tubb5 Tubgcp2 Tyms Ube2c Ube2s Vgf Wdhd1 Wdr38 Wdr6 Wdr86 Wnt5b Rad51 Zfp282 Zfp821

Down-regulated or lower (250):
Cyp2j6, Cr1l, Gpt2, Pla2g7, Ifi205, Eif4ebp1, mt-Atp6, Slc1a3, Snph, BC024139, Rbm20, Arhgap29, Pex11a, Gpcpd1, H2-Eb1, Azgp1, Rragd, Hnmt, Ggnbp1, Rnf130, Myof, Gm4736, Bkgd, Mtmr1, Ifrd1,
Bpifb1, Atl2, Fndc3a, Pgk2, Gm7609, Mxd4, Calcoco1, Crebl2, Mup5, Man1a, Mbnl1, Tc2n, Kcnab3, Agmo, Aldh6a1, Sh3bgr, Tacc2, Foxred2, Asah2, Cab39, Amy1, Ctsc, Gbp3, Ms4a7, Arrdc5,
Slc25a34, Zfp874a, AC125149.3, Kcns1, Ivd, Rpl23a-ps3, Sowahd, Ccng1, Chia1, Cxcl14, Amy2-ps1, Slc43a1, Grsf1, mt-Co1, Dpyd, Ngly1, Smim10l1, B4galt6, Psg16, Fcho2, Mef2d, Ifih1, Gm2619, Tef, Klf15,
Heca, Hyal1, Spop, Rnf11, Fgd4, Inmt, Pakap, Fam114a2, Zbtb20, Rbl2, Pax9, Gm5537, Acadsb, Pcmtd1, Cldn22, Ivns1abp, Zfp984, St3gal6, mt-Co3, H3c14, Cd74, Nr1d1, B2m, Kcna2, Gm7281,
Ccr5, Tnfsf10, Pdxk, Chil5, Klra13-ps, Ap5m1, Klhl24, mt-Cytb, B4galnt3, Dbt, Ypel5, H2-K1, 2310057J18Rik, Klf9, Pnpla8, Pde4dip, Cebpg, Kansl1l, Klk1b4, Galnt6, Atg4c, Slc25a21, mt-Nd4l, Srp54a, Crebrf,
Trdc, Nkx1-2, Fam20c, Erbin, Herpud1, Sec62, Ccl8, Mob1b, mt-Nd5, Serinc3, mt-Co2, 4930474N05Rik, Ttc39b, Rsad2, Smr2l, Ca2, Gm9385, Sp100, Glrx2, Mtmr6, Gm17131, Ccr2, Ppm1k, Scd1, Fnip1,
Dnase1, Adora1, Gm28434, Tmem64, Pink1, Cdo1, Fbxl4, Znfx1, Ifi27, Atp6v0a2, Tmem106b, mt-Nd6, Slc16a7, Kyat3, Ubr2, 4833439L19Rik, Gde1, Slc2a5, Reep5, Gm29216, Hsf4, Atg3, Tns4, Isca1, Plekhb1,
Ginm1, Rpl29, Cln5, Cpeb3, A930017M01Rik, Usp2, Slc17a5, Sec16b, Gm42621, mt-Nd3, Krcc1, Copz2, Ggh, Enpep, Nr1d2, Cst3, Amy2b, Wwp1, Ndrg3, Klk1b26, Tcim, Dgkg, Amy2a1, Smr3a, mt-Nd4,
Cdadc1, Lpin1, Arl5a, Ubxn2a, C1rl, Mkx, Oasl2, Tapt1, Chil4, Fmo3, Adamtsl1, Sp110-ps1, Ear2, A630073D07Rik, Klra8, Lmbrd1, Sva, Klk1b24, Tulp1, Pcmtd2, Trappc8, Ube2q2, mt-Nd2, Insr, Mgll,
Slc37a2, Aldh1l2, Arl4a, Soat1, Nmnat3, Slc41a2, Ctsl, Fbxo31, Rb1cc1, Aldh7a1, Ralgapa2, Syt3, Etnk1, Azin1, Azi2, Gm2666, Pip4k2c, Foxo1, AW549877, Pptc7, Mmut, Lgals3bp, Slc7a2, Usp33, Inpp5k
